# Doxycycline (monohydrate)_HCT15

Organism: Homo sapiens
Source: Harmonizome dataset Tahoe Therapeutics Tahoe 100M Perturbation Atlas
Set type: drug perturbation
Association: gene-drug perturbation associations by differential expression of gene following drug perturbation
Measurement: gene expression by RNA-seq

Doxycycline (monohydrate) perturbation in HCT15 cell line (Tahoe Therapeutics)

Increased expression (100):
- GBE1 (1,4-alpha-glucan branching enzyme 1)
- SLC7A11 (solute carrier family 7 member 11)
- IARS1 (isoleucyl-tRNA synthetase 1)
- NUP58 (nucleoporin 58)
- GARS1 (glycyl-tRNA synthetase 1)
- ERRFI1 (ERBB receptor feedback inhibitor 1)
- FNDC3B (fibronectin type III domain containing 3B)
- ANKRD11 (ankyrin repeat domain 11)
- SBF2 (SET binding factor 2)
- BTAF1 (B-TFIID TATA-box binding protein associated factor 1)
- KMT2C (lysine methyltransferase 2C)
- ZNF292 (zinc finger protein 292)
- GOLGA4 (golgin A4)
- RUNX1 (RUNX family transcription factor 1)
- SMG1 (SMG1 nonsense mediated mRNA decay associated PI3K related kinase)
- HELZ (helicase with zinc finger)
- ERO1A (endoplasmic reticulum oxidoreductase 1 alpha)
- RNMT (RNA guanine-7 methyltransferase)
- YEATS2 (YEATS domain containing 2)
- UBA6 (ubiquitin like modifier activating enzyme 6)
- RAB6A (RAB6A, member RAS oncogene family)
- WDR26 (WD repeat domain 26)
- TNFRSF10B (TNF receptor superfamily member 10b)
- RBM39 (RNA binding motif protein 39)
- ESRP1 (epithelial splicing regulatory protein 1)
- ZFC3H1 (zinc finger C3H1-type containing)
- KDM6A (lysine demethylase 6A)
- OGT (O-linked N-acetylglucosamine (GlcNAc) transferase)
- ZFAND3 (zinc finger AN1-type containing 3)
- HSPA5 (heat shock protein family A (Hsp70) member 5)
- MATR3 (matrin 3)
- TMEM39A (transmembrane protein 39A)
- PUM2 (pumilio RNA binding family member 2)
- WDR43 (WD repeat domain 43)
- NBAS (NBAS subunit of NRZ tethering complex)
- OLA1 (Obg like ATPase 1)
- CAMTA1 (calmodulin binding transcription activator 1)
- YME1L1 (YME1 like 1 ATPase)
- TXNRD1 (thioredoxin reductase 1)
- ITCH (itchy E3 ubiquitin protein ligase)
- CNOT4 (CCR4-NOT transcription complex subunit 4)
- DSCAM (DS cell adhesion molecule)
- TARS1 (threonyl-tRNA synthetase 1)
- PPP2R2A (protein phosphatase 2 regulatory subunit Balpha)
- VEGFA (vascular endothelial growth factor A)
- AP1G1 (adaptor related protein complex 1 subunit gamma 1)
- SEC24D (SEC24 homolog D, COPII component)
- CNOT1 (CCR4-NOT transcription complex subunit 1)
- ASNS (asparagine synthetase (glutamine-hydrolyzing))
- MON2 (MON2 regulator of endosome-to-Golgi trafficking)
- WAC (WW domain containing adaptor with coiled-coil)
- CLTC (clathrin heavy chain)
- FAR1 (fatty acyl-CoA reductase 1)
- FHIP1A (FHF complex subunit HOOK interacting protein 1A)
- SCARB1 (scavenger receptor class B member 1)
- USP34 (ubiquitin specific peptidase 34)
- ADAM17 (ADAM metallopeptidase domain 17)
- RLF (RLF zinc finger)
- INSIG2 (insulin induced gene 2)
- SMAD4 (SMAD family member 4)
- TAF15 (TATA-box binding protein associated factor 15)
- DYRK1A (dual specificity tyrosine phosphorylation regulated kinase 1A)
- ASCC3 (activating signal cointegrator 1 complex subunit 3)
- CARS1 (cysteinyl-tRNA synthetase 1)
- PGM3 (phosphoglucomutase 3)
- CCNL1 (cyclin L1)
- POM121C (POM121 transmembrane nucleoporin C)
- TFG (trafficking from ER to golgi regulator)
- DHX15 (DEAH-box helicase 15)
- BCLAF1 (BCL2 associated transcription factor 1)
- CCNT2 (cyclin T2)
- NOP58 (NOP58 ribonucleoprotein)
- PTBP2 (polypyrimidine tract binding protein 2)
- FTH1 (ferritin heavy chain 1)
- SREK1 (splicing regulatory glutamic acid and lysine rich protein 1)
- SLC7A1 (solute carrier family 7 member 1)
- RBPJ (recombination signal binding protein for immunoglobulin kappa J region)
- MED13 (mediator complex subunit 13)
- NCKAP1 (NCK associated protein 1)
- TMEM87A (transmembrane protein 87A)
- ESYT2 (extended synaptotagmin 2)
- PSME4 (proteasome activator subunit 4)
- CEP95 (centrosomal protein 95)
- EIF2S3 (eukaryotic translation initiation factor 2 subunit gamma)
- FAF1 (Fas associated factor 1)
- PDK3 (pyruvate dehydrogenase kinase 3)
- RAB21 (RAB21, member RAS oncogene family)
- MAP4 (microtubule associated protein 4)
- BRD4 (bromodomain containing 4)
- THOC1 (THO complex subunit 1)
- PTEN (phosphatase and tensin homolog)
- KHDC4 (KH domain containing 4, pre-mRNA splicing factor)
- ZNF33A (zinc finger protein 33A)
- TNRC6A (trinucleotide repeat containing adaptor 6A)
- SETD5 (SET domain containing 5)
- FAM117B (family with sequence similarity 117 member B)
- RAB1A (RAB1A, member RAS oncogene family)
- CLINT1 (clathrin interactor 1)
- HERC3 (HECT and RLD domain containing E3 ubiquitin protein ligase 3)
- CTDSPL2 (CTD small phosphatase like 2)

Decreased expression (100):
GAPDH, AHNAK, HSP90B1, LOC112694756, TMSB10, ENO1, TPT1, FTL, CANX, UBC, ARL6IP1, RPS27A, RPS8, PABPC1, FAT1, HSP90AB1, LDHA, RPS3, RPL26, RPL23, PTMA, S100A10, RPL35A, MT2A, SCD,
KRT18, MKI67, EIF1, P4HB, TOP2A, RPL11, KRT19, PKM, ZNF638, RPLP1, RPLP0, EZR, RPL31, PDIA4, RPS6, RPL34, RRBP1, CENPF, PCBP2, EEF2, NPM1, RPL7A, RPL8, RPS19, JUN,
MYO9A, RACK1, PDIA3, RPL37A, TPI1, ASPH, SLC2A3, RPS12, APLP2, RPS24, SRRM2, TXNIP, EIF4A1, RPL18, RPLP2, RPS13, SPDYA, RPL12, ADD3, SQSTM1, RPL19, AKAP9, RPS25, PERP, RPS11,
EIF4G3, P4HA1, TTC3, RPL5, HDLBP, HNRNPH1, CALM1, EPCAM, LMNA, RPS5, NUCKS1, CALM2, BPTF, RSL1D1, CCNI, RPL7, LMAN1, TUBB4B, PCM1, RPL36, S100A9, RNF213, EIF2AK1, RPL32, ANK3
